Organism: Homo sapiens
Source: Harmonizome dataset LINCS L1000 CMAP Chemical Perturbation Consensus Signatures
Set type: small molecule perturbation
Association: gene-small molecule associations by differential expression of gene following small molecule perturbation
Measurement: gene expression by L1000 assay

Increased expression (254):
CBR1, HSP90B2P, ITGB5, STK25, STX1A, SPTBN2, ETS2, COPS8, NUP62, CHMP2A, NDUFA3, DDIT4, NDUFA10, TSC22D3, TFAP2A, TUBA4A, RAD9A, TALDO1, HDLBP, PPP1R7, FARP2, DDN, NFIL3, C2CD2L, PRKD2,
RAE1, HSPA1A, CRLF1, SPTLC2, ARHGEF5, TOP6BL, SLC3A2, HSD17B12, NOS1AP, UCHL1, IER5, DUSP8, SYN1, ICAM3, COL17A1, OSER1, FKBP1B, EI24, KLHL21, LAMTOR2, MEF2D, ELOB, ZNF473, BLCAP, RUVBL2,
VRK3, SAMD9, PLXNA2, FMR1, RPL18, LRRC8E, GORASP2, SIAH2, PMM1, MVD, RIPK2, HSPA6, SCN3B, PPP1R15A, CDK2AP2, P4HA2, RPL29, LAMP5, RPS20, SERPINE2, CTNNBIP1, PASK, MEF2C, LIG1, CLDN3,
RTF2, FEV, ZFTRAF1, CCL20, TMBIM1, RPS27, STK16, ZFP36L2, TMEM140, MAFB, CTAGE9, DBNDD1, NDUFV1, INF2, RAB17, BHLHE40, THAP4, ARPC2, SLC35H1, ANKZF1, PDE4DIP, INSIG1, ITGB3, DUSP4, NT5E,
TSEN34, GUK1, UBE2V1, SPARC, ATG4B, AREG, RIMBP2, STX3, ZNF419, MEX3D, RASSF7, GSTP1, BSN, RPL28, CAPN10, MDH2, FTL, TINAGL1, ZNF408, RPS27A, MCF2L, PRKCZ, RPL9, LPAR3, PSMD1,
IFNB1, MARK4, AP5Z1, SP110, SQLE, SLC38A1, THAP3, FAM117A, QDPR, CTNNBL1, HERPUD1, LILRA3, BDH1, BACH1, GNB1, HPCAL4, PHYHIP, CEBPB, BTG1, PNRC1, ERG28, RUNDC3A, LMCD1, CLEC2B, DCX,
CAMKV, DEFB1, ADCY9, POLR2L, ZNF394, AAMP, HBP1, CRY2, CYTH3, RPL32, NCF1C, RPL19, SLC17A7, SNRPD2, CD70, CCNG2, RNF25, PNP, RIPK4, EDA, POLR2J, KIF17, NAMPT, TMEM242, IL22RA1,
IMPA2, TXNIP, BUD31, ZNF350, EIF3F, SPATA2, NFKBIA, IRF8, FGD6, HTATIP2, HPSE, TMEM151B, FUZ, PPP1CA, YWHAB, BCL11A, STIP1, LRPAP1, COMMD9, DCUN1D2, HDAC5, ELK1, PRPF31, ZNF250, RETREG2,
MYOM2, LRRC42, C14orf132, TNFSF9, IRS2, HYOU1, RGCC, IRF6, RGS2, KLK10, KLF6, FKBP2, COMP, JMJD1C, HLA-E, INHBA, RUFY2, PDIA4, SLC38A2, PELO, TBC1D8, CAMK2B, ZNF365, RPS11, SLC1A4,
DYRK3, WDR33, SERF2, PDYN, AOC1, RPS19, HINFP, STARD5, HMGCR, KIAA0513, KCNAB2, BACH2, RPL11, FLT4, TBC1D17, GIGYF2, KIAA0319, ARPC1A, PILRB, ZMIZ2, RPS25, AMPD2, CNPPD1, TNFAIP3, HMGCS1,
LTA4H, DNAJA4, ATG13, SFRP4

Decreased expression (290):
CDC7, STEAP1B, PHACTR2, GLOD4, TAF1B, DENND1B, GOSR1, A4GNT, KCTD3, HAS2, KAT2B, CBLIF, SACS, TMEM147-AS1, RBL1, ASTN1, CYP2U1, CHST11, WWOX, PAFAH1B1, SEZ6L, ZMYM4, NHLRC2, HS2ST1, C1RL,
NSUN6, RS1, EXOG, KIF18B, SBSPON, HS3ST3B1, MAGEC3, BPNT1, F8, THNSL1, TRMT44, RAG2, ZNF573, KCNK3, KISS1, MSH4, CNTRL, ATAD5, C9orf40, CFAP68, RAB8A, FPGT, SCN7A, EMILIN2, FGF12,
WIPF1, ROCK2, CILK1, CRYGB, MYH4, SLC9A2, CPB1, RARRES1, NLGN1, ZNF257, ACTR8, CDH9, MOB1A, RASSF2, DMXL2, CMA1, TTC19, ADGRL1, GEMIN4, PLA2G3, TRPC4, LY6G5C, FGF4, MAT2A, ACAP1,
C1QA, ITGB1, CAMK1G, WNT2B, KLHDC8A, DTNA, TACR1, HMGN4, TRMT9B, HHLA2, KRT12, TRPC3, GRIA4, CDKL1, PURA, FCN2, TAS2R9, MAK16, IL26, ADGB, APOBEC3B, FAM234B, SLITRK3, CEP295, PDSS2,
HSDL2, TDRD1, TTC28, CYP2A13, CD177, PUS7L, FBXO4, CD1B, FAM114A2, PHLPP2, GAA, SYCP2, SRSF3, MRPL35, RBM28, POU3F2, NOVA1, FGF20, CST4, F12, DDX17, TCEAL1, BCAP29, CDC14B, POU3F4,
NR5A2, DHFRP3, YTHDC2, ZDHHC17, ARHGAP11A, ATP4B, H4C1, SPDL1, AGBL3, GNAT3, TMEM131L, OXSR1, UPK2, SUOX, VHL, DEK, FUBP3, MAN2B1, ESRRB, KIF23, MMP20, SLC30A10, UTF1, PURG, APOBR,
SCN9A, GDF3, SEMA6A, EIF4E, GALR1, P2RX6, HAVCR1, MCMBP, SMCHD1, TASOR, FYB1, TNMD, PPP1CB, NEK1, CBFB, TMA16, C3orf18, NPRL3, ZMYM3, PIWIL2, ASTN2, PPBPP2, PRKD3, OPA1, ATP4A,
GCM2, IFT27, EOGT, TCP10L, TUBAL3, H2BC11, OPRPN, RTCB, PAX4, SYTL2, QTMAN, SOCS5, DPY19L1, LRP6, TCP10L3, C1QB, PDE8B, METTL4, EPHA7, TEX13A, CCL8, FOXE1, TMX1, KIF16B, BMP15,
SEMA6B, INSL5, NEFH, ENOSF1, CCNJL, ICE2, COQ3, USP49, MC2R, ZBTB20, GPR63, STXBP3, HERC3, UBP1, RAB9BP1, SLC8A1, LIMS1, MAP2K6, TRIAP1, GUCA2A, PBOV1, CDH8, HSD17B3, BBS4, TMPRSS2,
ZMYM1, TAX1BP3, CYSLTR2, RIPPLY3, MAGEB1, ZNF23, SMC5, KNL1, LARP4B, APIP, AVPR2, NAE1, PLA2G5, HRH4, OTUD7B, STX2, APOOL, SUPT16H, ZFP2, AQP8, LINC00939, GRIK1, AQR, SFPQ, FAM135A,
SULT1B1, RAD50, GUCA2B, ACHE, STK39, TRPC5, LOXL2, EMC1, STEAP4, CD7, CD1E, CDON, ZNF141, UCK2, VPS35L, HSD3B2, ZNF180, CNGA1, KCNE2, PCDH11X, POU1F1, DPPA4, URB1, IL1RAPL2, PAXBP1,
DCHS1, PKD1L1-AS1, TRIM14, PSRC1, DEPDC5, SLC4A7, TUG1, FASTKD1, SLC4A10, NCOA1, NCBP3, PRPSAP1, CA7, CEP97, CD4

Set: BRD-K52254237
